Tazarotene_COLO 205
Homo sapiens, Harmonizome dataset Tahoe Therapeutics Tahoe 100M Perturbation Atlas

Tazarotene perturbation in COLO 205 cell line (Tahoe Therapeutics)

Set type: drug perturbation
Association: gene-drug perturbation associations by differential expression of gene following drug perturbation
Measurement: gene expression by RNA-seq

Increased expression (100):
- CYP3A5 (cytochrome P450 family 3 subfamily A member 5)
- STS (steroid sulfatase)
- VCL (vinculin)
- HCN1 (hyperpolarization activated cyclic nucleotide gated potassium channel 1)
- DNAJC15 (DnaJ heat shock protein family (Hsp40) member C15)
- NFAT5 (nuclear factor of activated T cells 5)
- P4HB (prolyl 4-hydroxylase subunit beta)
- PLSCR2 (phospholipid scramblase 2)
- EGR1 (early growth response 1)
- INTS6 (integrator complex subunit 6)
- RNF213 (ring finger protein 213)
- BCL2L1 (BCL2 like 1)
- TM4SF19 (transmembrane 4 L six family member 19)
- VMP1 (vacuole membrane protein 1)
- TNFRSF21 (TNF receptor superfamily member 21)
- AKAP13 (A-kinase anchoring protein 13)
- DIAPH1 (diaphanous related formin 1)
- CTNNA1 (catenin alpha 1)
- DDX60L (DExD/H-box 60 like)
- AREG (amphiregulin)
- PADI1 (peptidyl arginine deiminase 1)
- SMAD3 (SMAD family member 3)
- SHB (SH2 domain containing adaptor protein B)
- TNS4 (tensin 4)
- ITGA2 (integrin subunit alpha 2)
- ZSWIM6 (zinc finger SWIM-type containing 6)
- IMMP2L (inner mitochondrial membrane peptidase subunit 2)
- EPB41L1 (erythrocyte membrane protein band 4.1 like 1)
- TSHZ2 (teashirt zinc finger homeobox 2)
- PITPNC1 (phosphatidylinositol transfer protein cytoplasmic 1)
- PHLDA1 (pleckstrin homology like domain family A member 1)
- LPP (LIM domain containing preferred translocation partner in lipoma)
- TJP1 (tight junction protein 1)
- SAMD12 (sterile alpha motif domain containing 12)
- CCNL1 (cyclin L1)
- RIGI (RNA sensor RIG-I)
- POF1B (POF1B actin binding protein)
- PTPN12 (protein tyrosine phosphatase non-receptor type 12)
- DSCAML1 (DS cell adhesion molecule like 1)
- LIMA1 (LIM domain and actin binding 1)
- ERBIN (erbb2 interacting protein)
- SIPA1L2 (signal induced proliferation associated 1 like 2)
- GCNT3 (glucosaminyl (N-acetyl) transferase 3, mucin type)
- ABTB2 (ankyrin repeat and BTB domain containing 2)
- DCBLD2 (discoidin, CUB and LCCL domain containing 2)
- PRSS22 (serine protease 22)
- VIM (vimentin)
- LGALS3BP (galectin 3 binding protein)
- AKAP12 (A-kinase anchoring protein 12)
- HSP90AA1 (heat shock protein 90 alpha family class A member 1)
- HIVEP2 (HIVEP zinc finger 2)
- SLC20A2 (solute carrier family 20 member 2)
- TCF7L2 (transcription factor 7 like 2)
- INPP4B (inositol polyphosphate-4-phosphatase type II B)
- RSAD2 (radical S-adenosyl methionine domain containing 2)
- MT2A (metallothionein 2A)
- NABP1 (nucleic acid binding protein 1)
- MYO5B (myosin VB)
- PHC2 (polyhomeotic homolog 2)
- OAS3 (2'-5'-oligoadenylate synthetase 3)
- RCOR1 (REST corepressor 1)
- MYO10 (myosin X)
- DGKH (diacylglycerol kinase eta)
- MRTFA (myocardin related transcription factor A)
- ALDH1A2 (aldehyde dehydrogenase 1 family member A2)
- ARHGAP27 (Rho GTPase activating protein 27)
- PLEKHM1 (pleckstrin homology and RUN domain containing M1)
- KTN1 (kinectin 1)
- ATP10B (ATPase phospholipid transporting 10B (putative))
- SLC2A1 (solute carrier family 2 member 1)
- MCTP1 (multiple C2 and transmembrane domain containing 1)
- ARHGAP26 (Rho GTPase activating protein 26)
- YAP1 (Yes1 associated transcriptional regulator)
- MPRIP (myosin phosphatase Rho interacting protein)
- PDLIM5 (PDZ and LIM domain 5)
- EPHA2 (EPH receptor A2)
- KDM6A (lysine demethylase 6A)
- NCOR2 (nuclear receptor corepressor 2)
- ACSL5 (acyl-CoA synthetase long chain family member 5)
- CATSPERB (catsper channel auxiliary subunit beta)
- HSP90AB1 (heat shock protein 90 alpha family class B member 1)
- SP100 (SP100 nuclear body protein)
- HPCAL1 (hippocalcin like 1)
- LUC7L3 (LUC7 like 3 pre-mRNA splicing factor)
- HDGF (heparin binding growth factor)
- HOMER1 (homer scaffold protein 1)
- MMP7 (matrix metallopeptidase 7)
- NAV1 (neuron navigator 1)
- ZHX2 (zinc fingers and homeoboxes 2)
- ADAMTS9 (ADAM metallopeptidase with thrombospondin type 1 motif 9)
- IGF2 (insulin like growth factor 2)
- PCDH1 (protocadherin 1)
- DYNLT2B (dynein light chain Tctex-type 2B)
- CD68 (CD68 molecule)
- TRIM25 (tripartite motif containing 25)
- SREK1 (splicing regulatory glutamic acid and lysine rich protein 1)
- CTTN (cortactin)
- ABCA1 (ATP binding cassette subfamily A member 1)
- ZEB1 (zinc finger E-box binding homeobox 1)
- SAMD9 (sterile alpha motif domain containing 9)

Decreased expression (100):
TPT1, HSPA5, HSP90B1, GAPDH, MBNL2, B2M, AHI1, SQSTM1, CANX, LMO7, SCD, ZMYND8, EIF1, UBC, HLA-B, EZR, H1-0, BTBD9, GFPT1, HDLBP, RRBP1, GCLC, PTMA, RHOBTB3, ATP1B1,
IRF1, SEC31A, GOLGB1, PERP, SPTBN1, RAB1A, AHNAK, DSCAM, LCN2, FNDC3A, ZKSCAN1, MORF4L2, PARP14, PABPC1, PDIA3, PKM, ARL6IP1, SNTB1, CALR, TSC22D1, RPL34, UGDH, HLA-C, RPS6, SPATA13,
RPLP1, ANKHD1, KDM3A, EPCAM, UBR2, PARP4, MYO1E, P4HA1, LOC112694756, RUNX1, RPL35A, DNAJC3, JUN, PHF3, RPL19, VDAC1, AGR2, COPB2, PATJ, RPL7L1, NF1, GOLPH3L, SREBF2, FOS, PAN3,
PIBF1, FTL, TNFRSF10B, RPL12, HLA-A, ARFGEF2, ZMYM2, ASH1L, PGK1, HLA-E, FUS, TM9SF2, LOC102724023, SBF2, WDR45B, LMAN1, UBL3, ABLIM1, ATP2C2, NT5C3A, TMEM263, EPHB2, CLTC, SEC24D, S100A10
